Gene set: BRD-K88573743_A443654_MDAMB231_24_h_3.33_um
Species: Homo sapiens
Database: Harmonizome dataset LINCS L1000 CMAP Signatures of Differentially Expressed Genes for Small Molecules
Set type: small molecule perturbation
Association: gene-small molecule associations by differential expression of gene following small molecule perturbation
Measurement: gene expression by L1000 assay

Increased expression (144):
TTC3, PRKCQ, HLA-DQB1, SH3GL3, TSPAN7, SMYD3, GAA, ID3, ME1, HLA-DPA1, CSRP2, MDFIC, NHERF1, PIK3C2B, ENPP2, HLA-DQA1, ASS1, C1orf54, HMGN5, SEL1L3, HLA-DRA, SSR4, ADIRF, SPARCL1, IFITM1,
ECM2, FOLH1, CHAC1, CPE, CREB1, FEZ1, GUSBP3, BSG, EPHX1, 1060P11.3, MXRA5, CD320, ASPN, TSPAN13, PDE1A, HOXA10, DFFB, FBLN1, SORD, IL1B, GUCY1A1, IGFBP2, PLVAP, AMFR, FLRT2,
CCND2, COL4A5, ITM2A, TIMP3, XIST, FRZB, CAV1, ADAMTS1, C3, ZNF264, SERPING1, SNAP25, GUCY1B1, GHR, LAMP5, ACKR3, LAMP3, SERPINF1, ITM2C, CADM1, PROS1, BMP2, ITGAV, TYROBP, ATF3,
COL5A2, AQP1, OGFOD3, HTRA1, H1-2, LTBP1, BHLHE40, SCGB1A1, A2M, TCEAL9, IGF1, SFRP4, TRA2A, CXCL8, ADAM12, MN1, C1R, GPNMB, SEPTIN6, ANKRD36B, TSPAN6, ESR1, ADH1B, FN1, MEIS1,
FHL1, PRKCB, VWF, RGS5, RBP1, BHLHE41, ISYNA1, CYP2J2, IL2RG, LGMN, BTG2, GADD45B, PEG3, GOLGA8A, CDKN1C, SULF1, JAG1, CES1, PERP, ANXA1, MXRA7, MAPT, CETN2, ALDH5A1, FGF13,
EGR1, PLS3, ERBB4, COL11A1, BGN, HLA-DPB1, MFAP2, SH3BGRL, COG7, IGFBP3, NUCB1, NR4A1, CD48, RARRES2, BACE2, SELENOP, SCG2, CCN2, ACOT13

Decreased expression (71):
- AGTR1 (angiotensin II receptor type 1)
- TMPO (thymopoietin)
- NOTCH2 (notch receptor 2)
- FZD7 (frizzled class receptor 7)
- UBE2C (ubiquitin conjugating enzyme E2 C)
- CHST15 (carbohydrate sulfotransferase 15)
- TSPYL5 (TSPY like 5)
- AURKA (aurora kinase A)
- CALML5 (calmodulin like 5)
- MARCKS (myristoylated alanine rich protein kinase C substrate)
- IGFBP4 (insulin like growth factor binding protein 4)
- SFN (stratifin)
- UBE3C (ubiquitin protein ligase E3C)
- XPO7 (exportin 7)
- TFAP2C (transcription factor AP-2 gamma)
- ATF5 (activating transcription factor 5)
- LSM6 (LSM6 homolog, U6 small nuclear RNA and mRNA degradation associated)
- HSPA8 (heat shock protein family A (Hsp70) member 8)
- PSMB8 (proteasome 20S subunit beta 8)
- SOX9 (SRY-box transcription factor 9)
- BLVRA (biliverdin reductase A)
- JCHAIN (joining chain of multimeric IgA and IgM)
- SPP1 (secreted phosphoprotein 1)
- CCNA2 (cyclin A2)
- SLC7A1 (solute carrier family 7 member 1)
- JADE2 (jade family PHD finger 2)
- VAPA (VAMP associated protein A)
- BTG1 (BTG anti-proliferation factor 1)
- PPP3CA (protein phosphatase 3 catalytic subunit alpha)
- STUB1 (STIP1 homology and U-box containing protein 1)
- KRT15 (keratin 15)
- POLE2 (DNA polymerase epsilon 2, accessory subunit)
- SPDL1 (spindle apparatus coiled-coil protein 1)
- CCNB1 (cyclin B1)
- GLOD4 (glyoxalase domain containing 4)
- CDC20 (cell division cycle 20)
- CEBPZ (CCAAT enhancer binding protein zeta)
- TRAPPC3 (trafficking protein particle complex subunit 3)
- FUT8 (fucosyltransferase 8)
- PTX3 (pentraxin 3)
- LBR (lamin B receptor)
- TCN1 (transcobalamin 1)
- KIF20A (kinesin family member 20A)
- DNAJB1 (DnaJ heat shock protein family (Hsp40) member B1)
- CEP55 (centrosomal protein 55)
- KCTD5 (potassium channel tetramerization domain containing 5)
- ATP1B1 (ATPase Na+/K+ transporting subunit beta 1)
- MAPKAPK2 (MAPK activated protein kinase 2)
- IVNS1ABP (influenza virus NS1A binding protein)
- CYP1B1 (cytochrome P450 family 1 subfamily B member 1)
- PRKCA (protein kinase C alpha)
- IMPA2 (inositol monophosphatase 2)
- USP1 (ubiquitin specific peptidase 1)
- EIF5A (eukaryotic translation initiation factor 5A)
- CHMP7 (charged multivesicular body protein 7)
- PCNA (proliferating cell nuclear antigen)
- MCM10 (minichromosome maintenance 10 replication initiation factor)
- MELK (maternal embryonic leucine zipper kinase)
- CDC25B (cell division cycle 25B)
- CENPA (centromere protein A)
- MGAT2 (alpha-1,6-mannosyl-glycoprotein 2-beta-N-acetylglucosaminyltransferase)
- TBC1D4 (TBC1 domain family member 4)
- BUB1 (BUB1 mitotic checkpoint serine/threonine kinase)
- TIMM9 (translocase of inner mitochondrial membrane 9)
- CEACAM5 (CEA cell adhesion molecule 5)
- STXBP1 (syntaxin binding protein 1)
- KIF2C (kinesin family member 2C)
- PNP (purine nucleoside phosphorylase)
- MKI67 (marker of proliferation Ki-67)
- SLC16A3 (solute carrier family 16 member 3)
- PACSIN2 (protein kinase C and casein kinase substrate in neurons 2)
